# CA-11-KY95_1uM

Organism: Homo sapiens
Source: Harmonizome dataset NIBR DRUG-seq U2OS MoA Box Gene Expression Profiles
Set type: drug perturbation
Association: gene-drug perturbation associations by differential expression of gene following drug perturbation
Measurement: gene expression by RNA-seq

Dose=1uM, P5091, Ubiquitin C-terminal Hydrolase Inhibitors 7 (USP7.  HAUSP) Inhibitors targeting USP7 (Novartis, 2819993)

Increased expression (7):
ARF6, EIF3G, SRMS, MDK, CLTB, MYL6, S100A6

Decreased expression (29):
RPS12 COPS4 UQCRFS1 ARFGAP3 JPT1 RPS27A ANXA3 RTCB DNAJA1 STMN1 TOMM22 CFH PPP1CC DHRS2 RPS27L CYB5D2 ATP5F1E RIPK2 PDLIM1 GLRX5 PCLAF MAGED1 UQCRH ATP6AP2 PGK1
METTL23 TUBB6 FHL2 UQCR10

Link: https://pubchem.ncbi.nlm.nih.gov/compound/2819993
